Gene list: Prazosin-2000 mg/kg in CMC-Rat-Heart-1d
Species: Rattus norvegicus
Database: Enrichr library DrugMatrix
Set type: genes differentially expressed in rat or human cells and tissues after a compound
Resource: https://ntp.niehs.nih.gov/drugmatrix/

Up-regulated or higher (288):
Pyroxd2, Tpm1, Rnf7, Npy, Dsp, Ppp1cb, Napg, Tnfsf12, Rcan2, Dlat, Tpp1, Bpnt1, Pdlim3, P4hb, Luc7l2, Psmd12, Hk1, Acat1, Gadd45a, RT1-Da, Nedd4, Slain2, Hand1, Jup, Ldhal1,
Hspb7, Hfe, Afg3l2, Chst10, Clpx, Mmrn2, Hcfc1r1, Ndufa5, Cox8b, Spop, Tmem38a, Myl3, Brox, Cox6a2, Alpk3, Ramp2, Kcna2, Ttn, Ckm, Hmg20b, Usp14, Trappc2, Isca1, Nit2, Pdia3,
Myh9, Ankrd10, Nrep, Csrp3, Hmga2, Cxxc5, Got2, Ucp2, Hipk1, Mrps9, Rapgef5, Anxa2, Nptxr, Canx, Efr3a, Alas1, Nr1d2, Slc25a3, Ptpa, Kcnt1, Btbd1, Bckdk, Park7, Hadh, Ppm1b,
Zfp189, Lynx1, Map1a, Ibsp, Psmb7, Rock2, Ca3, Fitm2, Myadm, Ppp2ca, Tmed2, Dhrs7c, Rps10, Ptp4a3, Tie1, Usf2, Nfyc, Hmgn3, Lamtor2, Marchf6, Ywhah, Slc4a3, Selenop, Tpt1, Oxa1l,
Idh3g, Popdc2, Vegfb, Apoo, Stard7, Atp5f1a, Slc25a20, Cpt2, Casq2, Cd74, S100b, Tcea3, Ptgr2, Adora3, Mlycd, Sctr, Prkar1a, Hspa8, Cops6, Tspan12, Snx33, Hadhb, Mtus1, Usp2, Nipsnap1,
Slc2a4, Aldh6a1, Akt2, Mypn, Mknk1, Ppm1a, Lrrc4b, Cs, Sorbs1, Acadm, Herpud1, Copa, Rbbp7, Pecam1, Pfkm, Slc25a30, Selenbp1, Rnasek, Ubr5, Tmem14c, Inhbe, Prodh1, Acaa2, Furin, Ltbp4,
Bsg, Ppp2r1b, Bhlhe41, Ndufb10, Plaat3, Rhoc, Rrp7a, Fundc1, Nfe2l1, Ndufv2, Ipo7, Acadvl, Cxcl11, Gtf2h5, C19h1orf198, Rere, Akt1, Decr1, Rpl29, Brd2, Mybpc3, Cdv3l1, Col4a1, Tmod1, Prdx2,
Fkbp1a, Mfn1, LOC100125365, Folr1, Acacb, Rtn2, Micos10, Vps29, Mrpl30, Tnni3, Dgat2, Rpl23, Hspb6, Ndrg4, Scn7a, Wls, Selenow, Fabp4, Sorbs2, Trak1, Ppp1r9b, Rab11a, Sypl1, Pdk1, Akr1b1,
Scn4a, Dapk1, Ddc, Nexn, Ppargc1a, Mmp15, Mrpl43, Top1, Kdelr1, Ppif, Anp32e, Tyrobp, Mrps15, Ccdc141, Tmem65, Bag3, Cycs, Atp5pb, Acly, Mpst, Tns1, Pecr, Gpsm1, Apobec1, Srsf11,
Glod5, Mgp, Araf, Asxl1, Sdcbp, Wbp2, Anpep, Rexo4, Sec31a, G3bp2, Rnf187, Fth1, Mrfap1, Chchd3, Obscn, Acads, Map2k5, C1h19orf12, Dennd5a, Lamb2, Mob4, Eif4e2, Phospho1, Mrps12, Pabir1,
Dusp7, Fyco1, Atp5f1d, Ccnt2, Dram2, Arf5, Rpl6, Hrg, Pdk2, Mmp2, Tnni3k, Retsat, Maf1, Mccc1, Schip1, Atp5mf, Pde6d, Cav1, Tacr1, Mxd4, Nlgn2, Ctbp1, Inpp5j, Rps19, Ubqln4,
Scn1b, Pacsin2, Ptgds, Npm1, Plec, Cox5a, Slc16a1, Dcxr, Ube2b, Tmem212, Perp, Bmp1, Hrc

Down-regulated or lower (312):
Lman1, Vdac3, Kank1, Sub1, Psmg1, Nnt, Mag, Miga2, Tubb4b, Mfn2, Wdr13, Tagln2, Mrpl45, Tpm2, Guk1, Pccb, Psma5, Tmod3, Rab6a, Adprhl1, Septin2, Sae1, Phpt1, Mrps14, Timm10,
Ltap1, Col6a1, Kansl2, Uqcrc2, Vim, Cbx6, Col6a3, Naxe, Tgm2, Ldhb, Acta1, Zfp330, Polr2c, Dot1l, Tln2, Gfm1, Rexo2, Smpd1, Pfdn5, Sdhd, Cope, Eef1b2, Fgl2, Arl6ip5, Penk,
Abhd8, Anxa5, Dusp3, Sbk1, Zeb1, Prps1, Gnb1, Cops4, Lmcd1, Ube2z, Ppp1r3c, Copz1, Ddit4l, Dmac1, Cisd1, Vtn, Tmcc2, Atp1b1, Rangrf, Snx5, Lman2l, Cstb, RGD1565157, Igfbp5, Tspan3,
Fam111a, Ccn3, Ankrd46, C17h6orf62-ps1, G0s2, S100a16, Sf3b2, Pts, Vps51, Snw1, Sccpdh, Postn, Ndufs2, Sln, Aoc3, Abi1, Ubqln1, Csde1, Pitpnb, Coa5, Ybx3, Ndufa10l1, Psmb2, Tmem223, Timm17a,
Itm2c, Tsc22d1, Pgap6, Mrps5, LOC494529, Hacd1, Wdr83os, C1qbp, Ctdsp1, Gbe1, Psmd2, Sgcb, Ube2f, Sh3bgr, Psma1, Hmgn1, Ppp3ca, Klf4, Asic3, Sert1, Rps3a, Shmt2, Tppp3, Plekhf1, Adam15,
Cops9, Atp1b3, Rbpms2, Ythdf3, Macrod1, Tcp1, Arl2bp, Eif3g, Rbis, Ngdn, Pmvk, Cox17, Tmem126a, Acadl, Fbxw5, Plcg1, Slc25a4, Mrpl15, Smarcd3, Ccnd2, Podxl, Bri3, Apln, Gpc1, Churc1,
Rad23b, Rhot1, Itgb1bp1, Cidea, Crat, Ubl3, Rps15, Pkdcc, Xpo7, Mmp14, Card19, Ndufb7, Dstn, Copb2, Flna, Scp2, Wsb2, Rrad, Tceal9, Pacc1, Dnajc15, Tnfrsf12a, Ciapin1, Cd36, Tagln,
Lamb1, Fhl2, Cryab, Ndufb8, Hsbp1, Nek7, Fhl1, Myh11, Slc12a7, Ap2m1, Pgam1, Sparc, Dnpep, Atp6v1c1, Lypla2, Ccn2, Serpini2, Esam, Retreg1, RGD1561181, Mrps31, Bpgm, Pttg1ip, Rpl39, Atp5mc2,
Ddi2, Ndufb5, Ndufaf8, Tmem11, Clu, Usp47, Hspa5, Anapc5, Snx3, Tmem50a, Mrpl28, Eln, Lmod2, Ehd4, Eif5, Nit1, Tmed7, Pcolce, Icam2, Eif2s1, Rps11, Trak2, Mfge8, Hopx, Alas2,
Nomo1, Ube2r2, Wdr1, Dcn, Actn2, Nme2, Doc2g, Vdac2, Mrpl41, Uso1, Mcrip2, Tmem147, Laptm4b, Prph, Ranbp9, Mrps7, Rtl8a, Rpl32, Gja1, Pgk1, Eef1g, Ube2j2, Rps8, Smad5, LOC690109,
Uba3, Cdc42, Rpl12, Vegfa, Rps20, Ptgis, Sdhb, Psmb3, Txnip, Nap1l4, Cavin2, Rnpep, Uqcrh, Irf7, Pkp2, Lamtor3, Ntmt1, Eif2s2, Dus1l, Fam98a, Slc25a36, Psme1, Cdc50a, Urod, Atp5mc3,
Timm21, Mdh2, Sfr1, Rnf114, Cggbp1, Tomm22, Polr2i, Nol3, Cavin3, Rps17, Hbs1l, Smap2, Atp5f1c, Gask1b, Lum, Zfp36l1, Fads3, Bmal1, Akr1a1, Adamtsl4, Plpp3, Mrps16, Rpl21, Rbpms, Cox7a2l,
Acot13, Palm2akap2, Ugp2, Phb2, Sod1, Sptbn1, Itga7, Mlip, Sumo3, Dync1li2, Fermt2, Puf60
